# cyclopentolate-5734

Organism: Homo sapiens
Source: Harmonizome dataset CMAP Signatures of Differentially Expressed Genes for Small Molecules
Set type: small molecule perturbation
Association: gene-small molecule associations by differential expression of gene following small molecule perturbation
Measurement: gene expression by microarray

Increased expression (100):
KCNG1, TAS2R10, DMP1, RAB6A, CDHR2, RABEP1, SMPD2, JPH3, DUSP7, SFI1, SEMA4A, ZFP36L1, RAD51B, ARTN, RNF39, MCOLN3, FEZ2, ARNT, MTSS2, PGLYRP1, SLC1A4, ATXN2L, HSD17B1, ZER1, PAX7,
FCMR, STAB1, KIAA0319L, CDKN1C, ZNF76, CSE1L, CLPS, RPRM, NEK11, AKT3, ATAD5, L3MBTL1, PPP4R3A, RIPOR2, MFAP3L, GPR15, ADA2, GRTP1, KCTD14, ING4, HLA-DMA, OTOR, HTR1F, NUP214, MST1L,
NCLN, RAMP2, SPPL2B, IQCK, AKAP8L, BRS3, ARHGEF15, BMP2, POM121L2, PTGIS, COL4A3, AJAP1, SRPK2, SMO, REM1, PIP, PDE4D, ACSL5, CBS, BUB1, APOF, WDR59, HBS1L, VGLL3, DPY19L1P1,
LILRB2, IGSF6, SLC38A7, STAT6, ITGA7, MTNAP1, APP, GBP1, RPLP2, USP22, PCOTH, PLEKHB1, RABGAP1L, WDR55, UBE2I, MPPE1, PPP5C, LY6G6C, ADGRB2, SLC25A30, CEACAM3, STARD5, RUNX2, MAGED2, NCR2

Decreased expression (99):
PCDHGB5 IGSF3 MAGEB2 ZNF226 ZNF276 FRS3 ZNF623 THBS3 VGF GABRB2 SPTLC3 ODF2 H2BC14 FSD1 TCF7L1 CNNM4 CLDN15 RNF122 IFNA14 ITK HOXC10 TM6SF1 IL12A FARP2 UBTD1
ABCB8 SULT4A1 NME5 H2AC14 CREB5 CYP39A1 LIPG FBXO2 ORAI3 KIFC1 SLC27A3 OR7E47P PPP3R1 KRT31 DBNDD1 KLC2 PIGZ OTUD3 SMARCD3 B3GALT4 ZNF41 METTL25B PIK3R2 OVGP1 DHDDS
GAL3ST4 ZFHX2 PDGFRL PRR3 EYA4 ZNF84 PAQR6 PLAAT4 KDM5C SLC46A3 NTSR1 TSKU ACTR8 MYLK SLC37A1 GNG4 ST6GALNAC2 UAP1L1 HIRA CNGB3 LRP2 GRWD1 CLDN8 C1orf105 COG4
MFGE8 FGL1 SERPINI1 TRPM4 NUBP1 HMOX1 ZNHIT2 MYL5 LOC257152 IPO8 CRYBA2 KBTBD4 SCAMP5 ANKRD36 CCP110 MNS1 SSBP3 NPM3 BAHCC1 BAX PLEKHG6 DTX2 ADAP2 PLCG2
